CPC006 SW620 6H-BRD-K59962020-10.0
Homo sapiens, Enrichr library LINCS L1000 Chem Pert

Set type: genes differentially expressed after treatment with a drug or compound
Resource: https://clue.io/

Up-regulated or higher (70):
- AAK1 (AP2 associated kinase 1)
- ABCA5 (ATP binding cassette subfamily A member 5)
- ABCA6 (ATP binding cassette subfamily A member 6)
- ACTG1 (actin gamma 1)
- ADH5 (alcohol dehydrogenase 5 (class III), chi polypeptide)
- ADRA2A (adrenoceptor alpha 2A)
- ALDH9A1 (aldehyde dehydrogenase 9 family member A1)
- ALMS1 (ALMS1 centrosome and basal body associated protein)
- ALOX5AP (arachidonate 5-lipoxygenase activating protein)
- ANXA2P1 (annexin A2 pseudogene 1)
- AP1M2 (adaptor related protein complex 1 subunit mu 2)
- ARHGEF18 (Rho/Rac guanine nucleotide exchange factor 18)
- ARPC2 (actin related protein 2/3 complex subunit 2)
- ASRGL1 (asparaginase and isoaspartyl peptidase 1)
- ATP2B1 (ATPase plasma membrane Ca2+ transporting 1)
- ATP6V0E1 (ATPase H+ transporting V0 subunit e1)
- ATXN2L (ataxin 2 like)
- AUP1 (AUP1 lipid droplet regulating VLDL assembly factor)
- BAG3 (BAG cochaperone 3)
- BBS4 (Bardet-Biedl syndrome 4)
- BCKDHB (branched chain keto acid dehydrogenase E1 subunit beta)
- BHMT2 (betaine--homocysteine S-methyltransferase 2)
- CCHCR1 (coiled-coil alpha-helical rod protein 1)
- CDC23 (cell division cycle 23)
- CDH3 (cadherin 3)
- CHD5 (chromodomain helicase DNA binding protein 5)
- CMPK1 (cytidine/uridine monophosphate kinase 1)
- COL4A3 (collagen type IV alpha 3 chain)
- COPS8 (COP9 signalosome subunit 8)
- CPNE3 (copine 3)
- CTSL (cathepsin L)
- DICER1 (dicer 1, ribonuclease III)
- DNAI2 (dynein axonemal intermediate chain 2)
- DNASE1L1 (deoxyribonuclease 1 like 1)
- DNTTIP2 (deoxynucleotidyltransferase terminal interacting protein 2)
- EIF4B (eukaryotic translation initiation factor 4B)
- EYA2 (EYA transcriptional coactivator and phosphatase 2)
- FAM184A (family with sequence similarity 184 member A)
- FRMPD1 (FERM and PDZ domain containing 1)
- FZD9 (frizzled class receptor 9)
- GAR1 (GAR1 ribonucleoprotein)
- GJD2 (gap junction protein delta 2)
- GMNN (geminin DNA replication inhibitor)
- GRID2 (glutamate ionotropic receptor delta type subunit 2)
- H2BC8 (H2B clustered histone 8)
- HMOX1 (heme oxygenase 1)
- IGFBP1 (insulin like growth factor binding protein 1)
- IL22RA1 (interleukin 22 receptor subunit alpha 1)
- IL27RA (interleukin 27 receptor subunit alpha)
- ITGA8 (integrin subunit alpha 8)
- KBTBD2 (kelch repeat and BTB domain containing 2)
- KRIT1 (KRIT1 ankyrin repeat containing)
- L1CAM (L1 cell adhesion molecule)
- LAMB4 (laminin subunit beta 4)
- MAP2K2 (mitogen-activated protein kinase kinase 2)
- MEIS3P1 (Meis homeobox 3 pseudogene 1)
- MTMR7 (myotubularin related protein 7)
- NABP2 (nucleic acid binding protein 2)
- NBR1 (NBR1 autophagy cargo receptor)
- NCR3 (natural cytotoxicity triggering receptor 3)
- NOTCH1 (notch receptor 1)
- NPY (neuropeptide Y)
- OGT (O-linked N-acetylglucosamine (GlcNAc) transferase)
- PPID (peptidylprolyl isomerase D)
- RPAIN (RPA interacting protein)
- SLC25A13 (solute carrier family 25 member 13)
- SLC27A3 (solute carrier family 27 member 3)
- SMC1A (structural maintenance of chromosomes 1A)
- WSB1 (WD repeat and SOCS box containing 1)
- XK (X-linked Kx blood group antigen, Kell and VPS13A binding protein)

Down-regulated or lower (25):
ABHD2, ADCK2, ALDH6A1, APLNR, ASMTL, ATXN10, BTBD7, CDC42, CHI3L1, CIB2, COPZ2, CYP1A1, DKC1, FAM234B, FKBP4, GATA3, IFT122, IL12A, ITM2B, TAPBPL, TBC1D16, TSPAN4, VIPAS39, ZNF783, ZNHIT2
